Organism: Homo sapiens
Source: BioGRID ORCS
Library: Human Activity-optimized genome-wide library (CRISPRn, knockout, Cas9)
Format: Pool, negative selection
Genes scored: 18166
Analysis: Kolmogorov-Smirnov
Hit criterion: Score.1 (CRISPR Score (CS)) < -0.1 AND Score.2 (p-Value) < 0.05
Study: Wang T (2015), PMID 26472758

Hits (1629):
SF3B3, GPN2, RPL10, AQR, EEF2, PPP2CA, PRPF19, RPL23A, ATP6AP1, RUVBL2, CLP1, POLR2J3, TXNL4A, SMU1, EFTUD2, HARS1, RPL32, DBR1, HSPA5, RRM1, PHF5A, RPL15, RPL18, LRR1, POLR2L,
RPL3, SRSF2, EIF2S1, PRPF8, UBA1, RPL9, CDC45, GMPPB, HSPA9, CCT2, RPS14, SNRPD3, BUB3, PSMA6, EIF4A3, EIF3D, QARS1, ATP6V1A, DHDDS, RPS3A, SLC16A1, TUBB, SMC1A, KPNB1, SNU13,
DNM2, RPS28, RPS12, TSR2, CCT3, KIF11, ENO1, HSPE1, SMC3, RUVBL1, DPAGT1, PCNA, ECD, OGDH, FAM50A, SNRPF, SF3A1, RPS15A, RPS10, RPL36, DDX49, ATP6V0C, PUF60, VARS1, PGD,
ADSS2, RPS6, PSMD14, ALDOA, EEF1A1, IMP3, RPL13A, WEE1, CDK4, POLR2J2, POLR2J, EXOSC4, RPL7A, AFG2B, RPS19, DTYMK, NUP160, ESPL1, CPSF1, GOLGA8O, CCT5, IPO13, TONSL, IARS1, RPS8,
CDC20, RPL8, WDR43, RPL18A, HMGCR, POLE, EIF2S3, DCTN5, SF3B5, GPN3, DNM1L, DDX23, GOLGA6L1, RBM8A, POLR2C, MAU2, ATP2A2, NRDE2, XAB2, PRPF31, EIF2B3, RPL23, RABGGTA, ERCC2, NARS1,
PPP4C, TRMT112, INCENP, LSM2, DYNC1H1, POLR1B, EIF5B, PSMB4, RPL13, CTPS1, SNAPC4, TUBGCP2, POLR2E, ATP6V0B, GUK1, PLK1, PHB2, MVD, U2AF2, RPS9, CDC16, SNRPE, DHX15, WDR46, RPS23,
DDX46, RPL37, CCT7, RPAP1, POLD2, SDHB, UTP4, NCBP2, SNRPD2, POLR2A, FARSA, HK2, RPL26, CCT6A, POLR2B, SF3B2, KARS1, RPP21, RPS27A, DDX54, CDC73, SPOUT1, TBCC, CFAP298, CKAP5,
NIPBL, POLR2G, UBL5, RPP25L, NDC80, RPL11, RACK1, TFRC, GINS2, RPL6, THOC2, WDR74, RPS7, RPS15, HSPA8, RPS5, MARS1, CDK9, VCP, BIRC5, VPS28, DNAJA3, POLE2, NPIPB5, RFC2,
EIF5, TTC27, ALG2, MAT2A, PSMC6, GPI, RAN, RPSA, EXOSC6, USP39, MCM5, TRRAP, FNTB, RFC5, PRPF38B, ISCU, ATP6V0D1, MAGOH, RPS4X, WDR3, XPO1, SLC20A1, SMC2, CIAO3, RPL4,
BUD23, EIF3G, RPS11, AARS1, PES1, PSMB3, RRM2, COPB2, SKIC8, PSMA7, CHERP, FDPS, PSMC2, SEC13, ACTL6A, RNF4, AURKB, RPL14, SUPV3L1, RPTOR, GTF2H2C, RANGAP1, SF3B4, DDX56, H3C13,
UBA52, MCM3, RPL5, TBL3, PRELID1, TUT1, UPF1, SDE2, SF3A2, RFC3, SPC24, HMGCS1, PKMYT1, PRPF4, ETF1, RPL30, EPRS1, HNRNPH1, POLA2, AURKA, ATP6V1B2, RPL7, CPSF3, RPS16, GTF2B,
NUTF2, RPL27, DARS1, EIF3C, HNRNPK, PSMC5, MEF2B, BORCS8-MEF2B, HINFP, EIF3CL, RPS18, ABCB7, PPIL2, NOL6, SNRPD1, EIF6, MTOR, TAFAZZIN, MRPL41, SUPT16H, CCT8, EIF3I, YRDC, ZNHIT2, RPS17,
CCND3, DHFR, PKM, PRPF6, NSF, RPL34, U2AF1, GEMIN5, ATP6AP2, RBM22, INTS9, GTPBP4, PSMB6, CDT1, MCM2, NOP58, NEDD8, CCT4, RNF113A, LAS1L, RPA1, MASTL, WDR33, PGK1, NAMPT,
RBM39, RAD51, RCC1, RPS2, PWP2, INTS3, NAA10, POLA1, POLR2I, POLR1C, RPL37A, DHX33, KCNQ5, COA5, MRPL4, UTP23, PCBP1, SSU72, SF3A3, RPL24, TCP1, DDX20, ELL, MEPCE, COPS3,
DTL, GABPB1, THOC7, COPE, THAP11, KRI1, WDR12, GPS1, CPSF2, RPL35A, SF1, SMARCB1, NIP7, RAE1, GRPEL1, FAU, BRF2, TMX2, XRCC6, NFS1, POLR2F, RPL27A, CSTF1, CHMP2A, ARCN1,
COPS6, DDX18, SUPT5H, MRPL57, RNGTT, NUBP1, RPS13, BUD31, EMC7, NVL, HYOU1, PMPCA, POLR3A, COPB1, EFR3A, RPS25, MRPL43, RPL12, SYVN1, ANKLE2, GAPDH, MCM4, ANAPC11, NCAPD2, PAFAH1B1,
PAM16, GADD45GIP1, SNRNP200, HEATR1, RPP40, CDC6, NGDN, PMPCB, SIN3A, YTHDC1, PSMA5, CHMP4B, NAPA, HAUS5, PSMC4, CYCS, WARS1, PSMD7, CARS1, MCM7, RSL24D1, GINS3, PHB1, AAMP, PSMC1,
ZPR1, RPL38, SMARCA4, PRMT5, EIF2B2, USP5, CDC7, POLR3H, POLD1, DHX8, EIF2B5, IGBP1, NAA25, DDX27, NOC2L, TELO2, HCFC1, POLR1A, POLR3E, PGAM1, HNRNPC, PSMD6, RBX1, MRPL17, SNRNP25,
MAX, AGAP9, CDC23, NAT10, CDCA8, WDR55, EXOSC7, KAT5, PSMA2, DLST, ATP6V0A2, DKC1, TAF3, UMPS, POP5, TCF3, RPLP0, POP7, PSMA1, PSMC3, ARID1A, NOL9, IARS2, ORC1, SAP30BP,
ALG1, DNMT1, TSLIG1, ATP1B3, CDC123, RARS1, PSMA4, PRC1, PRMT1, EIF3E, NPLOC4, RACGAP1, MED12, NELFB, URB2, CHAF1A, GFPT1, SDHD, DDX47, TUBG1, RAD21, ARMC7, NOL10, NUP62, SUCLG1,
POLRMT, POP1, SNRNP70, SRRT, PSMB7, DCTN3, GTF3C1, ZBTB11, MRPL21, GTF2H2, SRSF1, PSMA3, NLE1, LTO1, RFC4, ATL2, RBM14, RBM14-RBM4, ZNG1F, RTF2, NKAP, TIMELESS, FASN, OGT, MRPL18,
PLRG1, PMF1, TNPO3, ZNG1C, ZNG1E, GPN1, AHCY, ARL2, YARS1, E4F1, INO80, MTREX, UFD1, CDC5L, RHOA, UTP6, DDOST, ADSL, UBE2I, ELP3, POLR2H, TTI1, WDR5, DONSON, PRIM1,
PSMG3, NUP85, RCC1L, COX4I1, PSMD2, DDX10, MYC, MRPL9, CHM, POLR2D, SF3B1, TRIAP1, EIF2S2, SACM1L, TXNRD1, NDUFAB1, EIF2B4, RPS3, CTR9, TAF10, PSMD1, ATP6V1F, INTS4, FARSB, BANF1,
PPIAL4D, DERL1, NOC4L, PSMD3, TIMM23, LSM7, DPY30, GOT1, SLC35B1, OSGEP, AK2, DERL2, HSCB, EIF5A, RPS21, MCM3AP, RBM19, HMGB1, GMPS, SLC2A1, RFC1, RABGGTB, DDX21, SDHA, TARS1,
PELP1, XRCC5, CFL1, MRPS24, SON, NOP2, SS18L2, DAD1, ORC6, POP4, WDR82, SMG1, TANGO6, CDK7, MRPL37, PSMD12, SRBD1, SRP19, GSPT1, RGPD5, RGPD6, DDX51, POLR3C, ZC3H4, TPT1,
NUDT21, TAF5, CENPM, WDR75, MRPS14, THOC3, DIMT1, EIF1AD, RPN1, COPA, METTL16, SARS1, PTPMT1, VMP1, INTS11, GLE1, PSMD13, MRPL3, NUP205, RPP30, WDR36, CSE1L, DMAP1, NUP93, AP2S1,
ATP6V1D, MRPL39, PCBP2, MAK16, CHEK1, ERCC3, CIAO2B, ELAC2, GFER, GARS1, MTG2, DOLK, CDIPT, SAP18, TIMM10, TUBA1B, PPP2R1A, CLTC, RRN3, CYC1, RPL35, TSEN2, TUBGCP6, MDN1, CEBPZ,
KAT8, TFIP11, ZNF574, DCTN2, TRAPPC1, COPS5, ELP4, SDAD1, SEC61A1, LTV1, CSTF3, RPL10A, TPX2, PSMB2, MPHOSPH10, PRPF18, UTP20, CWC22, NBPF11, LSM11, MED11, NAA15, AFG3L2, RMP64, MRPS34,
PSMD4, TTI2, AFG2A, ILF3, WDR77, MRPL45, VMA12, GTF2H4, MRPL20, CTAGE4, MED21, ISG20L2, ECT2, CDK1, MED30, RPAP2, ZNF335, ISCA1, MAD2L1, URB1, HTATSF1, SMG5, TP53RK, EXOSC8, TBCD,
CNOT3, EXOSC5, ANAPC2, PSMB1, SRRM1, WDR18, UPF2, MRPL58, ARHGAP45, SUPT6H, EMC4, NUS1, PFAS, LARS1, NCBP1, SLC7A6OS, SNAPC5, RBMX, PTPA, PSMB5, MYB, KIN, U2SURP, RPS20, TRAPPC4,
IMPDH2, UROD, MMGT1, NUF2, PPWD1, ASH2L, PAICS, FARS2, ZMAT2, TEDC1, ANAPC4, DPH3, DDX28, ELP6, CCNH, AIRIM, EIF4G1, DDB1, LSM4, SNIP1, MRPL53, NCAPH, THOC5, SART3, UBA3,
ELP5, RCL1, RPL31, RPL7L1, POLR3B, SFPQ, TOMM22, MRPL38, DNAJC17, MED20, PCF11, CENATAC, CTCF, MRPS21, POLD3, SNRPA1, SPATA31A5, MFN2, NMNAT1, IMP4, RPP38, SARS2, TIMM44, RIOK2, SNRPC,
INTS1, DICER1, CDAN1, DDX52, HAUS8, RNPC3, LIN52, TAF6, MRPL15, GNB1L, SART1, GTF3A, EARS2, DGCR8, MRPL16, TPI1, TTC7A, CAD, NOP16, NDUFV1, PCYT1A, UTP3, ARIH1, GINS1, HSPD1,
TBCB, PIM2, SAMM50, SLC4A7, RBBP5, ISCA2, SRSF3, DHX38, SKP1, GINS4, CIAO1, PPP2R3C, PDRG1, COX15, PAK1IP1, SSRP1, BYSL, MRPS18A, SHQ1, TUBGCP5, CEP192, MRPL55, NOL11, ATR, NOC3L,
OSBP, YY1, RTTN, STARD7, DDX55, EIF3F, RRP9, TUFM, ALYREF, GART, PABPC1, BTAF1, ATP5F1A, DHX9, EMC6, NOB1, TSR1, KIF23, ABT1, NMT1, AATF, MED8, TBC1D3F, MRPL24, MYBBP1A,
ATP6V1H, CENPI, AGO2, ORC3, MYH9, CDC37, HNRNPU, MRPL48, PAX5, PPP1R8, SRP54, TIMM13, ZNG1A, ANAPC10, RBM25, NUP133, PABPN1, NXF1, STAG2, POLR1F, ACTR8, MRPL33, UQCRC2, PREB, TEFM,
LSG1, FBL, ZCCHC14, ACTR10, BSG, GLRX5, CSNK2B, UTP15, RBBP6, TICRR, GTF3C2, NDOR1, UQCRFS1, TOP1, EIF2B1, DDX1, CFAP20, NDUFA13, RTCB, VPS13D, ZMAT5, NDUFAF8, MRPL34, UBE2M, COPS4,
UTP25, WDR70, RAD9A, GOLGA6A, PPP1R15B, KDM8, TSEN34, DNAJC11, SGF29, TKT, SPATA31A3, CAPZB, RRS1, TAF6L, COX10, NIFK, ZBTB35, ACIN1, WBP11, BUD13, SRPRA, IPO7, NSA2, ALG9, TAF1C,
TBC1D3, NFYC, EP300, NOP10, SNRPB, UBAP1, HNRNPL, EBF1, AURKAIP1, FDX2, BRIX1, VIRMA, ANAPC5, DDX41, DNLZ, TRAPPC11, CEP57, DHODH, MED14, FOXD4L3, GTF2H3, HEMK2, TTC1, CUL1, STK11,
MED22, MSTO1, GOLGA6L9, MFAP1, TENT4B, ALG14, ATP5F1D, KDM5C, FOXO1, MRPL11, RPA2, COX17, NUP214, SBNO1, TBC1D3G, FIP1L1, TOMM20, CLSPN, DHX30, EBNA1BP2, MRPL44, NUP155, NCAPG, NFU1, NSL1,
NOL8, XPO5, EML2-AS1, CINP, CHD4, MRPS27, GOLGA6L6, TOMM40, SYMPK, RIOK1, SUPT20H, INTS8, WDR4, AGAP6, RNF40, TADA3, DARS2, ACO2, TYMS, PSMD11, SLC25A1, CHAF1B, KRR1, NAA50, NDUFAF5,
NHP2, TADA2B, ZNF830, MRPL14, RPN2, EMC3, HECTD1, SRCAP, POLR1G, COQ4, SRSF7, HARS2, RUMY4, LSM3, RARS2, COPZ1, LIG1, VPS25, CENPL, COX6B1, NSMCE3, NOL12, RRP1, UXT, GOLGA6L10,
HAUS4, SETD1A, TAF13, AHCTF1, EMC1, CCNK, VPS29, EXOSC9, PPCDC, TRAPPC5, COPG1, MED10, PFN1, CEP43, RFT1, ESS2, SRRM2, MED7, HUWE1, PGP, LRP10, ATRIP, INTS5, HAUS1, CTU2,
AP2M1, QRSL1, SPC25, GRWD1, SOD2, TRAPPC8, TTF2, MTG1, SETD2, SINHCAF, MRPL13, PPA1, SEH1L, TBC1D3C, PRELID3B, SMC4, TBC1D3H, BUB1B, EMC2, NDUFA2, NOP9, PPAT, RAB6C, YAE1, MRPS16,
TAF1A, SMN1, SMN2, MRPS11, NMD3, MCMBP, EIF3A, STRIP1, PGS1, ISY1-RAB43, AASDHPPT, METTL1, ZNF296, BCAS2, NUDCD3, CNOT1, EIF3M, PPP6C, CRLS1, KLF16, NUDC, SKIC2, PCID2, TEDC2, KANSL3,
GGPS1, XRN2, CDC40, TRMT5, COPS2, MIS12, GAK, CCER2, MTCH1, SNAPC3, PPP1CB, GTF2E2, UQCRH, ATP6V1E1, COX7C, INTS2, PRR20A, PRR20B, PRR20C, PRR20D, PRR20E, GTF3C5, MIMS1, MRPL46, PSTK,
LENG8, GTF2E1, EIF3B, HAUS7, ATP6V1G1, HYPK, TOMM70, AGAP7P, CDCA5, NDUFA11, SAE1, MMS22L, PPIE, PNN, TAMM41, COX5A, RPLP1, SNRNP27, PRORP, NDUFB4, MCM6, ATXN2L, PPAN, PPAN-P2RY11, GOSR2,
TRUB2, NUP98, RPL19, GABPA, MTPAP, MRPS5, NELFA, COQ7, G6PD, NCAPH2, PFDN2, DDX6, RSRC2, H3C15, H3C14, MRPL10, NAA38, TAF5L, TXN, DOHH, PNKP, MRPL28, RPF2, HAUS3, SNAPC2,
TAF1, FDXR, SDHC, SNW1, GNL2, HDAC3, PPP1R10, UQCRC1, SOD1, SUGP1, ESF1, KCNJ12, GCLC, NCAPD3, HSD17B10, KMT2B, MCRS1, MRPL23, LRPPRC, EIF5AL1, FBXO5, MRPL12, DNTTIP2, MED19, NDUFS7,
STIL, MRPS15, PMM2, EXOSC2, PLK4, TXNDC17, DDX39B, WDR83, C9orf78, USPL1, FOXD4L1, ATP5MF-PTCD1, PTCD1, KDM4A, NDUFB11, YARS2, H2AC18, H2AC19, MRPS25, PDCL, KIF20A, DHX35, RPP14, SRP68, COA3,
PDCD11, PRPF3, TRIM64B, GNL3, DAP3, UQCR10, VPS52, PRAMEF17, TMEM258, GTF2F2, TUBGCP4, VPS35, ROMO1, MRPS30, DNAJC9, UBE2J1, BMS1, COX5B, TAF7, GNL3L, H2BC18, PWP1, TAF2, CCDC86, MVK,
MRPL51, RBBP4, RHEB, NUP54, EIF3H, TEX10, DHX16, FTSJ3, POT1, NEDD1, SMNDC1, RAD51C, USP37, CDK13, NDRG3, C19orf84, POU2AF1, GPKOW, UBTF, RNF20, OPA1, SLC7A5, CCNB1, STAG1, MRPL32,
PAXBP1, MRPS35, MTERF4, TRMT61A, UBE2G2, EIF3L, TERF2, BCCIP, MRPL35, FNBP4, PRAMEF6, MNAT1, RNMT, CWF19L2, SMG6, HUS1, MED17, MARS2, YLPM1, ICE1, SEL1L, CEP85, CTDSPL2, SLTM, MRPL22,
DHPS, RBM28, ANKRD52, ID3, NDUFA1, ZBED2, CENPA, NDUFAF3, NDUFS8, UBE2L3, GTF2H1, TOX4, MBNL1, GTF3C3, TTK, NDUFB9, IPMK, CCNA2, NUP107, RASA3, SPAG5, SRD5A3, CDS2, DYNLRB1, COX7B,
GBF1, KANSL2, RPUSD4, CCNC, NDUFB7, NOTCH2NLA, ELOC, ALG11, NUMA1, KIF14, DYNC1I2, LETM1, RRAGC, IBA57, METTL3, GTF2A1, TUBD1, TACC3, CENPK, GAR1, PHAX, REC8, TRPM7, ATP5PO, LARS2,
GRSF1, TWNK, SEM1, CYB561A3, DNAJC3, COASY, HSPA14, NDUFS1, AUP1, NDUFC1, NOP56, WDR7, METTL14, MANF, CEP350, EIF4A1, ASCC3, SULT1A3, SULT1A4, VMA21, ACLY, SCFD1, AKIRIN2, DDX24, MMS19,
ACTR1A, INTS13, CUL3, MLST8, MTRF1L, GOLGA8A, MRPS2, PET117, SPANXA1, SPANXA2, RAD51D, SMARCE1, ZNF207, TBCE, DIS3, CCDC59, TBC1D3B, TARS2, CHKA, DNAJB11, SMARCC1, ATP5PF, TNPO1, EEF1G, RFK,
ATF4, POLR1E, LAMTOR2, POLR1H, FH, PI4KB, GEMIN8, GEMIN4, PAF1, BRCA2, PRAMEF5, MED13, SLC31A1, ZYG11B, MRPS6, IMMT, PDE4DIP, SLC25A26, SBDS, MRPL49, NOP14, DENND4A, ENY2, MATR3, MRPS22,
SNRNP40, CLASRP, WARS2, KMT2D, PIK3CD, TACO1, IPO5, AARS2, WDR24, NDUFS2, PTCD3, ELP1, MIPEP, ALG5, BRCA1, PTPN23, NCAPG2, CHORDC1, KTI12, COG4, FOXD4L5, NRBP1, RICTOR, TAF1D, HEMK1,
YEATS4, H2AZ1, KNL1, EXOC3, TUBE1, AIFM1, CHCHD1, PPA2, MIOS, NPAT, TRNAU1AP, CACTIN, NUP58, COX11, NUCLEOLIN, NOL7, CDC26, NARS2, C19orf53, ZC3H3, FGD5, IK, VEZT, UBE2Q1, SPRR2A,
ACTR6, HCCS, IGF1R, METTL17, VPS72, COQ3, LEO1, TSG101, NDUFB8, MED27, REXO2, HPRT1, SLC33A1, SRFBP1, ETS1, SNRNP48, USP48, NCOA3, CNOT9, NUP188, H4C14, H4C15, MRPS31, COX14, RBBP8,
TXN2, TOP2A, NDUFA10, MTO1, AP3D1, SCO2, CDK5RAP2, ITPK1, RAD17, THG1L, MBD3L3, PSMF1, SPRR2B, ATP5F1C, FASTKD5, PCNT, ABHD11, H2BC21, CKAP2L, SCAMP3, DMXL1, TAF11, EIF4G2, YPEL5, CDIN1,
GPBP1, KRTAP4-8, SRF, COQ6, DCLRE1B, SPI1, ALG6, CMTR2, NRBP2, DMAC2, AGPAT1, MTBP, MED23, CD19, GTPBP8, NDUFB6, RDH5, REV3L, EFNA2, POLR3F, C1QBP, ZNF85, SRM, BCS1L, ZBTB7A,
DPM1, SGO1, PRP4K, AZIN1, MTIF2, KDM2A, ARF6, SH3GL1, FOXRED1, NDC1, IRF8, ARID4B, ZC3H11A, LAMTOR4, PRKAA1, PALB2, SLC25A51, EIF4E2, PRPF39, MRM2, MTHFD1, ATIC, PDSS1, ZC3H10, ARPC4,
YME1L1, NOAZFP, GATB, GCN1, NDUFA8, FEN1, HSP90B1, AMY1A, AMY1B, AMY1C, CARS2, IDH3A, SRSF11, EIF4B, ANKRD24, FPGS, PSME3, KAT7, CARNS1, GATC, BAG6, TGIF2, TAF8, SLC49A4, TMEM39B,
PCYT2, AGTPBP1, SLC38A10, PTF1A

Screen: Cell-essential genes in Jiyoye
Genes with a CRISPR Score (CS) < -0.1 and corrected p-value < 0.05 are considered significant.
Cells: Jiyoye (Burkitt Lymphoma Cell Line)
Setup: Timecourse, 14 Doublings
Phenotype: cell proliferation
